Dapagliflozin_SW 1088
Homo sapiens, Harmonizome dataset Tahoe Therapeutics Tahoe 100M Perturbation Atlas

Dapagliflozin perturbation in SW 1088 cell line (Tahoe Therapeutics)

Set type: drug perturbation
Association: gene-drug perturbation associations by differential expression of gene following drug perturbation
Measurement: gene expression by RNA-seq

Increased expression (100):
COL6A3, MYH9, ZC3HAV1, VIM, SOD2, TRIO, ERO1A, FTL, NDRG1, ERRFI1, CD44, HSP90AB1, SPAG9, SPTBN1, MAP4K4, MT2A, ERBIN, PTPN12, HLA-A, YWHAE, TNIP1, EEF2, RABGEF1, PKM, TMEM165,
FLNA, ETS1, FNDC3B, PLEC, POLR2A, CALD1, RPS8, SEPTIN9, USP9X, CTNNB1, ASH1L, RAP1B, WASHC4, BHLHE40, ENO1, GOLGA4, RTN4, SERINC1, PPP1R12A, GLG1, CSDE1, HNRNPA1, TAF15, PTPRA, ZFAND3,
HIP1, SEC62, PAN3, MACF1, KTN1, AKAP10, EIF1, TMSB10, MKLN1, MAST2, SEC24D, C1D, DPYD, ARCN1, ZNF207, EDIL3, ANKHD1, AKAP9, ARID4B, EGFR, LMAN1, BRD2, TNKS, ACTN4, RPL35A,
COG5, QKI, BET1, NEDD4L, RPS3, DCBLD2, NFAT5, RNF24, CADM1, MYCBP2, CUL4A, ZNF654, PRKRIP1, KMT2E, CCDC47, S100A9, TMEM39A, SMG6, TM9SF4, PTN, WSB1, NR3C1, YEATS2, EPB41L2, SLC41A2

Decreased expression (100):
- IGFBP3 (insulin like growth factor binding protein 3)
- HMGA2 (high mobility group AT-hook 2)
- HSPA5 (heat shock protein family A (Hsp70) member 5)
- TIMP3 (TIMP metallopeptidase inhibitor 3)
- PSD3 (pleckstrin and Sec7 domain containing 3)
- AP3B1 (adaptor related protein complex 3 subunit beta 1)
- TNS3 (tensin 3)
- LOX (lysyl oxidase)
- COL6A2 (collagen type VI alpha 2 chain)
- SERPINE2 (serpin family E member 2)
- GLIS3 (GLIS family zinc finger 3)
- ITPR1 (inositol 1,4,5-trisphosphate receptor type 1)
- ITGA3 (integrin subunit alpha 3)
- SOX5 (SRY-box transcription factor 5)
- NRXN3 (neurexin 3)
- SPARC (secreted protein acidic and cysteine rich)
- STC1 (stanniocalcin 1)
- VCL (vinculin)
- LRRFIP1 (LRR binding FLII interacting protein 1)
- SPDYA (speedy/RINGO cell cycle regulator family member A)
- HPCAL1 (hippocalcin like 1)
- MBNL1 (muscleblind like splicing regulator 1)
- RAB7A (RAB7A, member RAS oncogene family)
- PTGS2 (prostaglandin-endoperoxide synthase 2)
- SH3RF3 (SH3 domain containing ring finger 3)
- VEGFA (vascular endothelial growth factor A)
- RAD51B (RAD51 paralog B)
- NUCB2 (nucleobindin 2)
- PRKN (parkin RBR E3 ubiquitin protein ligase)
- SERPINE1 (serpin family E member 1)
- NCOR2 (nuclear receptor corepressor 2)
- MEF2A (myocyte enhancer factor 2A)
- CDH13 (cadherin 13)
- APBB2 (amyloid beta precursor protein binding family B member 2)
- KCNMA1 (potassium calcium-activated channel subfamily M alpha 1)
- LIMS1 (LIM zinc finger domain containing 1)
- CXCL8 (C-X-C motif chemokine ligand 8)
- TGFB1 (transforming growth factor beta 1)
- COL1A2 (collagen type I alpha 2 chain)
- HSP90B1 (heat shock protein 90 beta family member 1)
- BCAT1 (branched chain amino acid transaminase 1)
- ECE1 (endothelin converting enzyme 1)
- COL5A1 (collagen type V alpha 1 chain)
- GOLM2 (golgi membrane protein 2)
- FAM120A (family with sequence similarity 120 member A)
- COL6A1 (collagen type VI alpha 1 chain)
- SLC8A1 (solute carrier family 8 member A1)
- BDP1 (BDP1 general transcription factor IIIB subunit)
- RUNX1 (RUNX family transcription factor 1)
- RAB22A (RAB22A, member RAS oncogene family)
- JUN (Jun proto-oncogene, AP-1 transcription factor subunit)
- UBE2H (ubiquitin conjugating enzyme E2 H)
- LYSMD3 (LysM domain containing 3)
- ELP4 (elongator acetyltransferase complex subunit 4)
- SUCLG2 (succinate-CoA ligase GDP-forming subunit beta)
- EXOC4 (exocyst complex component 4)
- CCND1 (cyclin D1)
- WNT5A (Wnt family member 5A)
- SMYD3 (SET and MYND domain containing 3)
- AFF3 (ALF transcription elongation factor 3)
- TBC1D32 (TBC1 domain family member 32)
- MT1X (metallothionein 1X)
- NDEL1 (nudE neurodevelopment protein 1 like 1)
- KDM4C (lysine demethylase 4C)
- MARCHF6 (membrane associated ring-CH-type finger 6)
- SLC38A2 (solute carrier family 38 member 2)
- CCNI (cyclin I)
- GFPT1 (glutamine--fructose-6-phosphate transaminase 1)
- F3 (coagulation factor III, tissue factor)
- ACTN1 (actinin alpha 1)
- DEPP1 (DEPP autophagy regulator 1)
- RPL28 (ribosomal protein L28)
- MYO1E (myosin IE)
- PDLIM5 (PDZ and LIM domain 5)
- DOCK1 (dedicator of cytokinesis 1)
- NABP1 (nucleic acid binding protein 1)
- ASPH (aspartate beta-hydroxylase)
- COPE (coat protein complex I subunit epsilon)
- TPR (translocated promoter region, nuclear basket protein)
- BSG (basigin (Ok blood group))
- CEP290 (centrosomal protein 290)
- IMMP2L (inner mitochondrial membrane peptidase subunit 2)
- DDB1 (damage specific DNA binding protein 1)
- CYP1B1 (cytochrome P450 family 1 subfamily B member 1)
- TIMP1 (TIMP metallopeptidase inhibitor 1)
- SMAD3 (SMAD family member 3)
- TANK (TRAF family member associated NFKB activator)
- SUCO (SUN domain containing ossification factor)
- SSBP2 (single stranded DNA binding protein 2)
- CAVIN1 (caveolae associated protein 1)
- ANO6 (anoctamin 6)
- CMIP (c-Maf inducing protein)
- LHFPL2 (LHFPL tetraspan subfamily member 2)
- WWOX (WW domain containing oxidoreductase)
- NIPSNAP2 (nipsnap homolog 2)
- DENND4C (DENN domain containing 4C)
- SLC25A3 (solute carrier family 25 member 3)
- PAFAH1B1 (platelet activating factor acetylhydrolase 1b regulatory subunit 1)
- S100A10 (S100 calcium binding protein A10)
- TENT5A (terminal nucleotidyltransferase 5A)
